Organism: Homo sapiens
Source: Harmonizome dataset Tahoe Therapeutics Tahoe 100M Perturbation Atlas
Set type: drug perturbation
Association: gene-drug perturbation associations by differential expression of gene following drug perturbation
Measurement: gene expression by RNA-seq

Increased expression (100):
FN1 IGFBP3 NLGN1 GBE1 PABPC1 LSAMP GOLGA4 FMNL2 NRG3 LINGO2 MSI2 SREBF2 SLC39A11 VIM PPFIA1 SBF2 PRRC2C MSN RBPJ FHIT CHD1 FLNB MCL1 AGAP1 MMP12
SFTPA2 KTN1 KAZN YEATS2 CTNNA1 SETD5 AKAP12 TAF15 HSP90AB1 P4HA1 DSCAM RERE PRELID2 HSP90B1 NOTCH2 BNIP3L GALNT2 CLIP4 TTC3 RAD51B BBX SOD2 CTTN TANC2 DLGAP1
SMG1 NBAS KMT2C ASCC3 PTPRM AKT3 UBE2E2 GNAI3 ERO1A DYNC1H1 FHIP1A NGLY1 USP34 SEC31A TPM3 CDK19 CADM1 ERRFI1 SERPINA3 PRKRIP1 RPL3 EEF1A1 OGA HIVEP2 POM121
FYN AKAP9 ARHGAP21 MKI67 EYA1 NPM1 TFDP2 MAP1LC3B SND1 CLIC4 CALD1 CELF2 MYH9 LCORL HERC4 BTAF1 AFF1 LDHA WSB1 PNPLA8 HELZ RBMS3 PLOD2 SUCO ITPR1

Decreased expression (100):
FMN1, ANKRD1, MT2A, CCND1, FRMD5, HSP90AA1, TMSB10, FRMD4A, RPS3, CXCL8, PARP14, ANKRD28, IER3, FTL, POTEF, GAPDH, WWTR1, NEDD4L, RPLP1, PFKFB4, RASAL2, OSBPL10, TP63, CDK6, HSPA5,
ICAM1, ST13, RUNX1, STAT1, PLSCR1, DCBLD2, ENO1, ANXA2, ST3GAL6, IFITM3, HNRNPA2B1, RPL23, IFIH1, RNF213, RPL32, IL1RAPL1, RPL38, RPL19, RIGI, SP100, TKT, YWHAB, RPS29, RPL28, ABL2,
ZBTB20, UBB, TULP4, IFI6, IFI16, DTX3L, CA8, EXT1, ZEB2, RPL31, TM4SF1, RPLP2, FBXL17, IMMP2L, RPS8, RPL35A, MAP4K5, LGALS1, CRIM1, ZNF608, RPL27, TXNRD1, RPS16, FBXO32, BHLHE40,
ARL15, VDAC1, TBC1D8, TMTC2, BSG, NIN, ZNFX1, RPL12, CTDSPL, PDZRN3, DNAJA1, RALY, KHDRBS3, MAML2, TNPO1, LOC112694756, SLC38A1, PA2G4, RPL8, NPAS2, TPT1, ASAP1, SERPINE1, NT5E, LOC102724023

Gene list: Atazanavir (sulfate)_SK-MEL-2
Atazanavir (sulfate) perturbation in SK-MEL-2 cell line (Tahoe Therapeutics)
